Circadian Gastrocnemius Sirt1 Sf1 GSE129518 1
Mus musculus, Enrichr library RNAseq Automatic GEO Signatures Mouse

Study: GSE129518
Set type: genes differentially expressed between conditions of a GEO RNA-seq study

Up-regulated or higher (250):
C4b, Ptger3, Gata6, Gm15429, Fgr, Coro1b, Pappa2, Pglyrp2, Pakap, Plac8, Unc13c, Cdh10, Zfp689, Gtf2e1, Ube2e2, Fam32a, Hnmt, Mta3, Dnaaf2, Anp32a, S100a1, Ptpn22, Marchf3, Gbp5, H2-Eb2,
Sec11a, F5, Nxt2, H2-D1, Sgpl1, Cdkn2c, Decr2, Arhgap30, Trac, Ighm, Angptl8, Trpv2, Ccdc88b, Id2, Cd3e, Cxcl16, Pcsk4, Gpr132, P2ry10b, Ctso, Card11, Tox2, Aplp2, Zfp36l2, Slc25a35,
Vav1, Tnfrsf14, H2-T10, Mdc1, Npc2, Arl10, Cacnb4, Rab3d, Fabp5, Nmi, Ccl8, Rbm7, Parn, Kcnj15, Gpr18, Apoe, Gpd1, Mpeg1, Cacna1i, Tuba1b, Ifih1, C7, Smarca1, Ankmy2, Gm10036,
C130074G19Rik, Slc17a9, Cela1, Stom, AI593442, Aacs, Cfb, Dnah8, Slc13a4, Nlgn3, Sigmar1, Tmem205, GM20425, Ncoa4, Sh2d2a, Ccr5, Galk1, Zfp84, Atg9b, Glipr1, Itgb2, Evi2, Rpia, Psmb8, Ccnd2,
Cd302, Mex3b, Myo5a, Echdc1, Deptor, Mpp1, Clec12a, Arid1a, Zswim6, 2610005L07Rik, Tapbpl, Pik3r5, Tnfsf13b, Arhgap15, Gxylt1, Ap3b1, Tmem120b, Wdr44, Parp10, Usp27x, Gab2, Stat4, Gabpb1, Trim21, Fermt3,
Kcne4, Trappc3, Flt3, Rab37, Pcdhgb6, Rcbtb2, Hpse, Adap1, Ostn, Tmem179, Morn4, Slc33a1, Syce2, Carinh, Reep2, Mfng, Mcm4, Zwilch, Gfra4, Sdr42e1, Tspo, Marcksl1, Amz1, Mgst1, Gbp2,
Tsr2, Sidt1, Gpr183, Stn1, Pcx, Cyp4f18, Icosl, Tmem106c, Eipr1, Scfd1, Ccdc80, Tmem132b, Kif3b, M6pr, Epsti1, Lef1, Pgd, Emb, Rrbp1, C2, Sema4a, Kif3a, Dck, Gm10182, Il7,
Dcps, H2-M2, Gimap6, Gpr68, Slc25a10, Cgnl1, Acss2, Lrat, Cpq, Fut4, 6820431F20Rik, Cxcr4, Ly9, Znhit2, Skap2, Hebp1, Tcf20, Xkr6, Hspa14, Hk1, Fads3, Tbc1d13, Oxtr, H2-T22, Sp110,
Gm10123, Gm6166, Nr6a1, Lgals3bp, Dnase2a, Gm13597, Bicdl1, Pcdhga5, Klf16, Ddx11, Ca8, Tvp23b, Commd6, Tmprss13, Siglec1, Psmb9, Ppp2r1b, Gbgt1, Arf3, Cenpo, Klhl5, Acat2, Hsd17b4, Zbp1, Shkbp1,
Proca1, Parp16, Itgb3bp, 3110021N24RIK, Commd7, Arl5a, Ormdl3, Zfp296, Mx1, Serpinb9, Rnase6, Plin2, Tmem40, Fli1, Lima1, Cd3d, Fbxl19, Cxcl13, Itpkb, Rtl5, Ropn1l, Dph1, Crtac1, Galnt6, Mipol1

Down-regulated or lower (250):
0610009L18Rik, 2610028H24Rik, 9130230L23Rik, 9330151L19Rik, AC152063.15, Adgrf4, Adgrg1, Adgrl1, Ahcyl, Akirin2, Alpk2, Amacr, Ankdd1b, Ano5, Ap4s1, Aph1b, Appl2, Asb12, Asb13, Aspscr1, Atad2b, Atp11a, Atp1a2, Atp8a2, Azi2,
B330016D10Rik, Bag2, Borcs5, Brd8dc, C1qbp, C2cd4c, Cacna1c, Caps2, Ccdc126, Ccdc6, Cd46, Cdip1, Cfap20dc, Cfap210, Cmc4, Cnksr2, Col22a1, Coq4, Corin, Cpsf4, Csnk2a2, Csnk2b, Ctnnbip1, Ctu1, Deaf1,
Dennd1b, Dglucy, Dnajb5, Dusp11, Dusp23, Dusp26, Dzip1l, Edc3, Efcab6, Entrep1, Epha4, Epm2aip1, Etl4, Fam53a, Fbxo9, Fgf1, Gemin2, Glud1, Gm10110, Gm10146, Gm11400, Gm13204, Gm13323, Gm14325, Gm14387,
Gm14401, Gm15737, Gm18537, Gm19065, Gm21596, Gm21992, Gm2420, GM26602, Gm3558, Gm43540, Gm45140, Gm5127, Gm5900, Gm6123, Gm6710, Gm6863, Gm8797, Gnpda1, Gpr20, Grb10, Gsk3a, Gstk1, H2ac19, Hecw2, Hexd,
Hspa8, Ifngr2, Il17f, Inafm1, Insr, Ints10, Irak1, Itga10, Jmy, Kcnh2, Elk1, Kctd5, Kdm1a, Kdm3a, Khk, Kif5c, Klhl32, Kyat1, Lamp1, Lig3, Lingo1, Lpin3, Lrrfip2, Lypd6, Mapk12,
Mapkapk3, Mbd5, Med20, Mga, Mrgprb1, Mrgprb2, Mrpl33, Mterf4, Muc1, Muc4, Mustn1, Mvb12b, Mybl2, Myl12a, Myl3, N4bp1, Natd1, Ncald, Ncs1, Nek3, Nol9, Npff, Nsmaf, Ntan1, Nudt10,
Or51e2, Ovgp1, Padi2, Pcdhga8, Pdk2, Pdlim3, Phf20, Pigu, Pitpnc1, Plod1, Pm20d2, Ppic, Ppp1r1a, Ppp1r26, Ppp1r3c, Ppp2r2c, Prkg2, Prph, Qars1, Rac1, Rasgef1c, Rasl10b, Rcn2, Rgs5, Sag,
Rpl15-ps2, Rpl27-ps3, Rpl35rt, Rragb, Rsrp1, Rxra, Sel1l3, Slc25a15, Slc25a40, Slc26a3, Slc30a4, Slc38a2, Slc38a3, Slc6a8, Slc7a8, Smim13, Smim8, Snapc2, Snapin, Sorl1, Spata31e4, Spmip4, Srek1, Srp19, St6galnac6,
Stradb, Stx3, Taf12, Taf5, Tatdn3, Tcam1, Tdg, Tead1, Thap4, Thsd7b, Tk1, Tmem72, Tmem86b, Tmsb15b2, Tmt1a2, Tnik, Togaram2, Tpm3, Tpsab1, Tpsb2, Trub2, Ube2j2, Ube3d, Ubn2, Usp46,
Vgll2, Vps36, Wdr26, Zbed3, Zbtb12, Zbtb16, Zfp1003, Zfp202, Zfp317, Zfp354a, Zfp397, Zfp410, Zfp444, Zfp637, Zfp639, Zfp784, Zfp846, Zfp868, Zfp963, Zfp966, Zfp968, Zfp972, Zpbp, Zscan21, Zxdc
